Organism: Homo sapiens
Source: Enrichr library RNA-Seq Disease Gene and Drug Signatures from GEO
Set type: genes differentially expressed between conditions of a GEO RNA-seq study
Resource: http://www.ncbi.nlm.nih.gov/geo/

Up-regulated or higher (497):
SDC1, SLC7A1, RNF10, SLC25A6, MAZ, PSAP, RPL3, RPS10, WFS1, HCFC1, RPS19, CD24, CLU, TRPS1, MYH14, HSPA5, IVNS1ABP, EEIG2, DCAF5, SH3GLB2, CRIP2, JUND, EIF5, GIPC1, COPG1,
FKBP8, RPL37, SLC38A2, VMP1, IGF2R, RNF41, TPI1, ZNF217, EIF5A, FAM107B, LPCAT1, HIPK1, SERPINH1, AP1B1, RPS12, ARL5B, ENAH, HSP90AB1, KRT80, LITAF, RHOC, STK40, ERBB2, TRIB1, RPL13A,
CLTC, HES1, SQSTM1, ADGRL1, RPL30, KRT19, HSPA8, CDKN1B, SRXN1, SCRN1, IFRD1, CTTN, KLF10, RPL37A, TMSB4X, NUP210, MT1F, CHAC1, ZFP36L1, SSR1, ATP6V0C, BCAM, UBA1, PSMC4, COL3A1,
TSC22D1, PCK2, ZHX2, SERP1, SLC1A5, ZNF787, SLC3A2, GIT1, HSPA1A, SCYL1, CACNA1H, CDC25B, EEIG1, TXNIP, SEC14L1, TGIF1, PLCG1, HERPUD1, DDIT3, RNF114, XPO5, EEF1G, MTHFD2, GS1-184P14, GPI,
SEC61A1, ARF1, PPDPF, GNAS, PRDX2, RPS2P5, ABCC3, BAZ2A, MTSS2, RPL8, WNK1, EPAS1, TNFRSF1A, HSPB1, LASP1, PLEC, LAMA5, GARS1, BHLHE40, SRRM2, MORF4L2, MED13L, OS9, RPS5, SEC13,
MAFG, RPL18, SMAD3, GOLGA2, HSP90AA1, CSRP1, ERF, RPS28, PIK3R2, RPLP1, RHBDD2, CANX, PHB2, SUPT5H, SLCO4A1, C19orf48P, TGFB2, MAP7D1, RPL10A, DDOST, HYOU1, AP2B1, SBNO2, RGS16, KDM5C,
HIF1A, GRINA, SEC23B, IER3, LDOC1, PGPEP1, KIAA0513, ANXA11, HMGA1, ACTB, MYH9, UBR4, MYO1B, TFRC, CAPNS1, ACTG1, RPL36, NBEAL1, TUBB6, HDLBP, RPS15, HID1, GPRC5A, NBPF15, PPP6R1,
TKT, HGH1, LAPTM4A, MT1X, AKIRIN2, LLGL2, RPL41P2, RPL28, AREG, DDIT4, CPSF1, NET1, SSR4, CACNG4, PDIA4, ARMCX6, UBC, NECTIN2, ZYX, ADAM15, TENT5A, EIF3C, PRKDC, ACTN4, PISD,
MAF1, PFKL, HK2, WARS1, FAM234A, SLC25A39, SESN2, SEPHS2, BASP1, DBNL, KMT2A, SLC25A10, APH1A, OSGIN1, SYVN1, RPL13, GDF15, ARF3, HM13, CFL1, TRIR, CCNI, TRIM28, GPAA1, RPS3,
SHISA5, LY6E, TRIB3, PIEZO1, PAWR, MYC, BLTP3A, DDR1, SLC7A5, RPS27, NSD2, CYC1, RNFT1, CDH3, PPIB, MLEC, FKBP4, THBS1, MBOAT7, PGAM1, FASN, GNB2, SNHG32, MTDH, TNFRSF21,
NAB2, SARS1, KDELR2, AP2A1, PREX1, SEC24C, RPS11, PHGDH, PRKCSH, COPE, ALAS1, SHMT2, CBX4, SSR3, STIP1, RPS2, DNAJB9, ARL8A, SNRPB, JDP2, SLC30A2, MIF, VARS1, ARRDC3, YARS1,
C1orf115, ALDOA, PLK2, RHOA, PLXND1, CERS2, P4HB, GNB1, HLA-A, PRMT1, SRP68, UBR5, L1CAM, SAMD4B, SLC7A11, NOMO3, EIF4A2, DUSP4, UBA52, GATA3, SLC39A7, TUFM, KRT18, VEGFA, DBNDD1,
EPHB4, ARMCX3, JUN, PRR13, DYNC1H1, NOTCH3, EIF4B, HNRNPA0, PFN1, EGR1, TFF1, ATXN2L, CEBPB, RPL18A, SCRIB, RASD1, NHSL3, SETD5, BSG, KDELR1, IRF2BP2, INTS1, ID3, PGK1, EEF1D,
LRP10, EEF2, COL12A1, ASNS, RPL29, TARS1, STC2, GRK2, MTA1, MCL1, ARVCF, MLF2, AD000091, SPTSSB, RPL15, IER5L, COPA, NCOR2, RACK1, ATP6AP1, PYGB, NME4, HSPH1, FOXA1, RAD23A,
NDUFB9, KRT8, PCDH1, PTMS, NOMO1, HNRNPL, HMOX1, DBN1, ABCC1, PLXNA3, FOXP4, GFPT1, CPNE1, PFKP, TANC2, CREBBP, CPT1A, GDI1, CDK4, TBX2, PTGES2, CALR, GATAD2A, AGRN, FN1,
EZR, FLNA, CDC42BPB, RNF19A, TLE5, AMIGO2, PRRC2A, MTRNR2L12, PFKFB3, TMEM147, PPP4C, SLC2A4RG, MGAT4B, RPL10, SLC30A1, DNAJC5, PTPRF, FTH1, PHLDA1, RPN1, EEF1A2, RNF216, TNFRSF12A, SPINT2, NOTCH1,
MBD6, INPPL1, ZBTB2, ATN1, SLC35F6, MARS1, MPZL2, JUP, ST14, BNIP3, DSP, DCTN2, UBB, RPL36A, CAPN15, GAPDH, HSPB8, G6PD, LENG8, CHD4, H1-0, BCAS3, HSPA13, PTP4A1, SEZ6L2,
DCTN1, TBL1X, ANKRD52, EPN1, RAP1GAP, CRABP2, SYNGR2, PXN, PPP1R13B, ABL1, MAPKAPK2, ATP6V0B, NFIC, RRBP1, TRAF7, NACC1, LAMTOR1, GANAB, GLG1, ATP6V1F, CD63, ZFP36L2, SLC4A2, TLK2, GPT2,
TMEM132A, RPS9, ITPR3, DKK1, SLC2A1, ARCN1, HUWE1, PKM, CSRNP2, SMARCC2, FTL, NMD3, FLII, CELSR2, TSPYL4, DNAJB1, MAVS, GRN, CLDN4, CHPF, LSR, HSPA1B, CLDN7, PIM3, ENO1,
ATF4, ATP5MC2, SYNE2, PPP2R5D, PRRC2B, SOX12, CST3, SPTAN1, AHNAK, STX16, PIP4K2C, AKR1C2, OGT, SURF4, ERRFI1, YBX3, CTSD, EMD, AHSA1, PRELID3B, RPLP2, CSNK2B

Down-regulated or lower (496):
PTBP1, ATIC, ACSL3, PERP, SUPT16H, PSMA5, RBM8A, MKI67, UBA2, PCF11, CSDE1, SYT12, SLC39A8, FEN1, CUL3, PAICS, CDK1, RAP2C, CDC42, ZHX1, VCP, CDC20, ATP2A2, HMGB1, KIF22,
RDX, GGCT, XRCC5, HIGD1A, ATP1B1, ST3GAL1, RPL4, RPS6, TIMCC, PSMD1, ATAD2, APPBP2, HNRNPK, GLO1, POLR1G, SNRPD3, HNRNPA1, MSH2, HDAC2, UBP1, PPP6R3, LDLR, ARPC3, GDI2, MAT2A,
MYO6, ITGB1, NAP1L1, RPL32, PRP4K, CYP4F22, SMC1A, ARL6IP1, MTHFD1, BUB3, CLEC3A, TOP1, ACLY, MRPL3, PA2G4, ATP5F1B, CAPZA1, SRP9, DKC1, FAM168B, WDR3, ZNF638, XBP1, RBM3, TIAL1,
DDX21, EIF3A, SRSF2, SERBP1, RPS14, MT-ND1, SKP1, DEK, DLGAP5, AKAP1, NEDD4, TUBA1B, TTK, SEMA3C, TRIM33, FAM111B, ZMYND8, IARS2, PSMC1, DCAF13, CCNA2, SSB, NOP58, EIF5B, TAF7,
RPS27A, PPP1CC, OGA, FANCI, MT-ATP6, IQGAP1, ATL2, NUDT21, MT-CO3, ATP1A1, YWHAB, LLPH, OXCT1, MT-CO2, BRIP1, MT-ND4, SLC39A6, PPP3CA, TUBA1C, NASP, NIFK, RSL1D1, BRD2, CCT2, IDI1,
PPP4R3A, CAND1, CCDC47, AP1G1, RPS15A, ELOVL2, GNPNAT1, RBMX, NIP7, DHX9, TPBG, SRSF10, PNN, SFPQ, XRCC6, HAT1, HSPD1, PSMC2, RPL7A, KIFC1, USP14, NUCKS1, PPIA, GLS, DDX6,
BIRC5, SRSF1, SKA2, RPL39, PRC1, G3BP1, TRIM37, HSPA4, DDX18, RPL7, ACTR3, HNRNPH1, SLC25A5, ECT2, RPS3A, LUC7L3, GRHL2, SRSF11, NCOA4, UPF2, SRSF6, HSPA9, ATP5F1C, RPL7L1, SGO2,
PSMD14, INSIG1, PRDX1, EIF4G2, KIF11, EWSR1, ARHGAP11A, CCT6A, UBE2N, MAL2, MSH6, EIF4A1, RBM25, LMNB1, H3-3B, DAZAP2, VCL, RAE1, IL6ST, CALM2, FDFT1, HMGB3, CCNB1, NSUN2, METAP2,
CCT5, LRATD2, YWHAZ, CNOT2, DDX5, TPT1, SRSF3, MATR3, SYTL2, GTPBP4, TFAP2C, CALM1, EEF1B2, DHFR, TOP2B, DHX36, DDX1, PPP1R10, KRR1, RPS8, PANK3, DNTTIP2, RPS25, SUB1, UBTF,
PRPF6, BPTF, PTPN1, CD46, OSBPL9, SET, NOL11, TOMM70, DDI2, MRPS23, RAD21, RAN, TTF2, PCNA, RPL35, SCD, PABPC1, PIK3R1, RP11-466H18, TRIM25, MGP, CDV3, RCC1, NAA15, PNPT1,
USP1, UBN1, RPS4X, CTPS1, HNRNPAB, NUCLEOLIN, RP11-641D5, BTF3, PSMC6, CCT3, ETF1, AURKA, EIF4EBP2, IPO7, PAPOLA, PSMD6, ADD3, MCM4, ASNSD1, GINS1, SYNCRIP, EIF1AX, NCAPD2, NACA, TPD52L1,
SAFB, CYP1B1, RPLP0, CBX3, PNRC2, KTN1, EIF3M, SNRPE, RPS7, DHCR7, PPT1, CCT8, WWP1, NCBP2, PAIP1, U2SURP, PABPC4, TASOR2, DYRK2, RPS24, CEP15, API5, MYL12A, HNRNPM, SNX5,
TRA2B, PLK1, RPL9P8, GSPT1, SP1, NCOA5, TOP2A, RPL24, EIF3B, HNRNPDL, EIF2S1, THAP12, CYP51A1, HTATSF1, BAZ1B, ASPM, USP7, TNPO1, SPPL2A, CPSF6, RPL11, DDX23, HNRNPC, MRFAP1, MT-ND5,
DHX15, HMGCS1, PTMA, MSMO1, DEPDC1, HNRNPR, EIF3D, KPNA2, KIF23, MCM7, FAM91A1, RPS18, DHRS2, TUBB4B, RAP1B, HACD3, KPNB1, RPL23, SLF2, PEBP1, SDC4, RPL6, ADNP, BCLAF1, ATP5F1A,
CDC50A, FAM217B, ADIPOR2, SF3B3, MIS18BP1, NFE2L2, WDR75, BMP7, RPL23A, ZNF207, TMPO, YWHAQ, SC5D, INPP4B, SRRT, KIF5B, PRPF38B, PIK3R3, BRIX1, UBL3, PRPF40A, RBBP8, RPL26, CAPRIN1, UTP18,
MYL12B, BMI1, DCPH1, CENPN, NFYB, NOP56, CSE1L, RBBP6, DDX46, PTGES3, POLR2B, TMEM64, NBN, FUS, RP11-761N21, CEBPZ, ATP5PB, BMS1, PSMA6, DHCR24, RPL21, DDX3X, RPS23, NT5C2, KCTD3,
RBBP7, RPS26, PSMD12, ANLN, FTSJ3, PARD6B, RPL5, TPX2, GNL2, TFAM, SREBF1, LEO1, TOB1, CCND1, STARD7, TXNRD1, UBAP2L, WDR43, SH3BGRL, RPSA, BANK1, HMGN1, AMD1, GLUL, GTF2I,
MT-CO1, MT-ND2, SMC4, MORF4L1, RDH11, GNL3, CD164, YBX1, PTP4A2, TDG, SQLE, HMMR, PFDN4, POLE3, RPL31, MDC1, HNRNPA2B1, AGR2, TOPBP1, MCM6, CYCS, ESRP2, YWHAE, HMGN2, CCAR1,
DSTN, NPM1, EIF3E, THOC7, PPM1D, ABCE1, DBI, B2M, FAM20B, EPS15, RRM2, KARS1, RACGAP1, DDX24, FUBP1, RBM12, MBNL1, EIF4G1, POLR2K, PSMC3, TARDBP, SENP6, ARPP19, ATP13A3, H2AZ1,
EBNA1BP2, MCCC2, MCM3, HMGCR, PSMD7, XRN2, HNRNPF, PSMA4, LTV1, HNRNPU, TWF1, RARS1, LRPPRC, SON, HEATR6, SLC38A1, EIF3J, XPO1, BZW1, EIF1, DBF4

Gene set: ZNA MCF7 30uM-3hrs GSE59251
Study: GSE59251
